CPC016 HEPG2 6H-benperidol-10.0
Homo sapiens, Enrichr library LINCS L1000 Chem Pert

Set type: genes differentially expressed after treatment with a drug or compound
Resource: https://clue.io/

Up-regulated or higher (49):
- ACLY (ATP citrate lyase)
- ACOT9 (acyl-CoA thioesterase 9)
- ADAP1 (ArfGAP with dual PH domains 1)
- ALDH3A2 (aldehyde dehydrogenase 3 family member A2)
- ALPL (alkaline phosphatase, biomineralization associated)
- AOX1 (aldehyde oxidase 1)
- APMAP (adipocyte plasma membrane associated protein)
- ARHGAP28 (Rho GTPase activating protein 28)
- CCKBR (cholecystokinin B receptor)
- CCL5 (C-C motif chemokine ligand 5)
- CCR9 (C-C motif chemokine receptor 9)
- CD163 (CD163 molecule)
- CD63 (CD63 molecule)
- CDC14B (cell division cycle 14B)
- CENPC (centromere protein C)
- CHD8 (chromodomain helicase DNA binding protein 8)
- CNIH4 (cornichon family member 4)
- COPZ2 (coat protein complex I subunit zeta 2)
- CYP4A11 (cytochrome P450 family 4 subfamily A member 11)
- DKK3 (dickkopf Wnt signaling pathway inhibitor 3)
- DRAM1 (DNA damage regulated autophagy modulator 1)
- EHMT1 (euchromatic histone lysine methyltransferase 1)
- ENPP1 (ectonucleotide pyrophosphatase/phosphodiesterase 1)
- ETHE1 (ETHE1 persulfide dioxygenase)
- FAM149B1 (family with sequence similarity 149 member B1)
- FAM153A (family with sequence similarity 153 member A)
- FBXO11 (F-box protein 11)
- FFAR2 (free fatty acid receptor 2)
- FTSJ1 (FtsJ RNA 2'-O-methyltransferase 1)
- GMFB (glia maturation factor beta)
- GNB1L (G protein subunit beta 1 like)
- GOLGA1 (golgin A1)
- HLA-DRA (major histocompatibility complex, class II, DR alpha)
- HLF (HLF transcription factor, PAR bZIP family member)
- HLTF (helicase like transcription factor)
- HTR5A (5-hydroxytryptamine receptor 5A)
- ITGA4 (integrin subunit alpha 4)
- JPT2 (Jupiter microtubule associated homolog 2)
- KCNA10 (potassium voltage-gated channel subfamily A member 10)
- KCNA2 (potassium voltage-gated channel subfamily A member 2)
- LEPR (leptin receptor)
- MTERF3 (mitochondrial transcription termination factor 3)
- NOX4 (NADPH oxidase 4)
- PIK3R4 (phosphoinositide-3-kinase regulatory subunit 4)
- PLEKHH3 (pleckstrin homology, MyTH4 and FERM domain containing H3)
- PTPN21 (protein tyrosine phosphatase non-receptor type 21)
- SLC25A46 (solute carrier family 25 member 46)
- SLC5A6 (solute carrier family 5 member 6)
- TMEM230 (transmembrane protein 230)

Down-regulated or lower (39):
ANKRD12 KIR3DL3 SPINK2 ALDH18A1 RPL31 CD81 PLS3 KCND3 L1CAM ABCC6 EP300 APEH IFT81 CD55 CTNND1 ERC2 CLN3 ARHGAP26 BMP1 GCM2 GIPC1 SLC38A7 PLXDC1 SIKE1 ICAM3
DAXX CASKIN2 WASHC3 RPAP1 ZNF821 NR2E3 IGFBP1 ABHD5 BEND5 BABAM2 NOC2L ABCC8 SLC22A1 DUOX2
